Organism: Homo sapiens
Source: Enrichr library LINCS L1000 Chem Pert
Set type: genes differentially expressed after treatment with a drug or compound
Resource: https://clue.io/

Up-regulated or higher (107):
- AASS (aminoadipate-semialdehyde synthase)
- ABCA4 (ATP binding cassette subfamily A member 4)
- ACTG1 (actin gamma 1)
- ADCY2 (adenylate cyclase 2)
- ADH5 (alcohol dehydrogenase 5 (class III), chi polypeptide)
- ADRA2A (adrenoceptor alpha 2A)
- ADRA2B (adrenoceptor alpha 2B)
- AK2 (adenylate kinase 2)
- AKAP13 (A-kinase anchoring protein 13)
- AKR1B1 (aldo-keto reductase family 1 member B)
- ANP32A (acidic nuclear phosphoprotein 32 family member A)
- AP2S1 (adaptor related protein complex 2 subunit sigma 1)
- APC2 (APC regulator of Wnt signaling pathway 2)
- APOE (apolipoprotein E)
- ARHGAP35 (Rho GTPase activating protein 35)
- ASRGL1 (asparaginase and isoaspartyl peptidase 1)
- ATP11A (ATPase phospholipid transporting 11A)
- ATP2B1 (ATPase plasma membrane Ca2+ transporting 1)
- ATP6V1C1 (ATPase H+ transporting V1 subunit C1)
- BAP1 (BRCA1 associated deubiquitinase 1)
- BCLAF1 (BCL2 associated transcription factor 1)
- BTBD2 (BTB domain containing 2)
- BTD (biotinidase)
- C2CD5 (C2 calcium dependent domain containing 5)
- CA14 (carbonic anhydrase 14)
- CA4 (carbonic anhydrase 4)
- CACNG4 (calcium voltage-gated channel auxiliary subunit gamma 4)
- CACNG5 (calcium voltage-gated channel auxiliary subunit gamma 5)
- CARMIL1 (capping protein regulator and myosin 1 linker 1)
- CCDC22 (CCC complex scaffolding subunit CCDC22)
- CCDC59 (coiled-coil domain containing 59)
- CCL25 (C-C motif chemokine ligand 25)
- CCR9 (C-C motif chemokine receptor 9)
- CD40 (CD40 molecule)
- CDH3 (cadherin 3)
- CDHR1 (cadherin related family member 1)
- COL8A2 (collagen type VIII alpha 2 chain)
- CREB1 (cAMP responsive element binding protein 1)
- CYP2W1 (cytochrome P450 family 2 subfamily W member 1)
- DCAF10 (DDB1 and CUL4 associated factor 10)
- DDIT4 (DNA damage inducible transcript 4)
- DDX28 (DEAD-box helicase 28)
- DKK3 (dickkopf Wnt signaling pathway inhibitor 3)
- DNAH9 (dynein axonemal heavy chain 9)
- DOCK4 (dedicator of cytokinesis 4)
- DPYD (dihydropyrimidine dehydrogenase)
- DYNC2LI1 (dynein cytoplasmic 2 light intermediate chain 1)
- EDDM3B (epididymal protein 3B)
- EDEM3 (ER degradation enhancing alpha-mannosidase like protein 3)
- EIF6 (eukaryotic translation initiation factor 6)
- ELAVL1 (ELAV like RNA binding protein 1)
- EPS8L1 (EPS8 signaling adaptor L1)
- ERLIN1 (ER lipid raft associated 1)
- FAIM (Fas apoptotic inhibitory molecule)
- FAM149B1 (family with sequence similarity 149 member B1)
- FAM153A (family with sequence similarity 153 member A)
- FBXL12 (F-box and leucine rich repeat protein 12)
- FDFT1 (farnesyl-diphosphate farnesyltransferase 1)
- FERRY3 (FERRY endosomal RAB5 effector complex subunit 3)
- FOXRED2 (FAD dependent oxidoreductase domain containing 2)
- GABRB3 (gamma-aminobutyric acid type A receptor subunit beta3)
- GTF2H3 (general transcription factor IIH subunit 3)
- HDAC6 (histone deacetylase 6)
- HEMK1 (HemK methyltransferase 1, mitochondrial release factors N(5)-glutamine)
- HIC2 (HIC ZBTB transcriptional repressor 2)
- HNRNPAB (heterogeneous nuclear ribonucleoprotein A/B)
- HOMER2 (homer scaffold protein 2)
- HSD17B11 (hydroxysteroid 17-beta dehydrogenase 11)
- HYMAI (hydatidiform mole associated and imprinted)
- INPP5D (inositol polyphosphate-5-phosphatase D)
- ITPR1 (inositol 1,4,5-trisphosphate receptor type 1)
- IVNS1ABP (influenza virus NS1A binding protein)
- JPT2 (Jupiter microtubule associated homolog 2)
- KCTD5 (potassium channel tetramerization domain containing 5)
- KIF5C (kinesin family member 5C)
- LAP3 (leucine aminopeptidase 3)
- LINC00472 (long independently transcribed non-coding RNA 472)
- MAIP1 (matrix AAA peptidase interacting protein 1)
- MNAT1 (MNAT1 component of CDK activating kinase)
- MPIG6B (megakaryocyte and platelet inhibitory receptor G6b)
- MVB12B (multivesicular body subunit 12B)
- NALF1 (NALCN channel auxiliary factor 1)
- NFATC3 (nuclear factor of activated T cells 3)
- OR2B2 (olfactory receptor family 2 subfamily B member 2)
- PAX4 (paired box 4)
- PKP3 (plakophilin 3)
- PLCE1 (phospholipase C epsilon 1)
- PRKAG2 (protein kinase AMP-activated non-catalytic subunit gamma 2)
- RAC2 (Rac family small GTPase 2)
- RBM15B (RNA binding motif protein 15B)
- REX1BD (required for excision 1-B domain containing)
- RHOV (ras homolog family member V)
- SH3BP5 (SH3 domain binding protein 5)
- SLC27A3 (solute carrier family 27 member 3)
- SLC2A6 (solute carrier family 2 member 6)
- SNCA (synuclein alpha)
- SORBS3 (sorbin and SH3 domain containing 3)
- STX1A (syntaxin 1A)
- TAF4 (TATA-box binding protein associated factor 4)
- TCERG1 (transcription elongation regulator 1)
- UBE2C (ubiquitin conjugating enzyme E2 C)
- UBQLN2 (ubiquilin 2)
- UNC93B1 (unc-93B1 regulator of TLR signaling)
- UTP14A (UTP14A small subunit processome component)
- VWA7 (von Willebrand factor A domain containing 7)
- YJU2 (YJU2 splicing factor homolog)
- ZNF148 (zinc finger protein 148)

Down-regulated or lower (38):
ACOT7, ACTR5, ADK, AJAP1, AKR1C3, ARL1, BMP5, C2CD2, CENPC, CLN5, COL5A1, COPB2, CORO1A, CRYZ, DAG1, DAXX, DUSP22, EGFR, EML3, EPRS1, ETF1, GDPD5, HNRNPH2, IL16, LHCGR,
LPGAT1, MAPKAPK2, MYL9, OXCT1, PIK3R3, PSMD10, PTPRK, RECK, REEP4, STAT5B, TUBB6, UBE2L6, ZSCAN2

Gene set: CPC012 HT29 6H-vu0418946-2-10.0
